# GSE165174,GSE165175 0 V 1 TRAMETINIB MOUSE

Organism: Mus musculus
Source: Enrichr library RummaGEO DrugPerturbations 2025
Set type: genes differentially expressed after treatment with a drug or compound
Resource: https://rummageo.com/

Up-regulated or higher (831):
Atad2, Dmxl2, Snx6, Sfpq, Rrm2, Sirpa, Pdk4, Tagln2, Hpx, Egr1, Clec4e, Fnip2, Actr3b, Cstf2, Mdh2, Agpat1, Angptl8, Pacc1, Kcnab2, Tmem237, Ube2r2, Arhgap17, Clec12a, Atp6v1e1, Slc29a2,
Tcf7, Pola1, Gnb1, Vsig8, Septin6, Plekhf2, Polq, Aldh1b1, Crim1, Areg, Mettl16, Acsl4, Mospd1, Il10rb, Ism1, Afg2b, Slc17a4, Pard3, Cln5, Glipr1, Vps50, Ncf2, Atp5if1, Myof, Map3k13,
Myo1c, Mroh2a, Epha1, Igf2bp1, Tpr, Nck2, Selenot, C1qc, Nckap1l, Flvcr1, Wipf1, Tagln3, Marco, Mesp1, Ak7, Hspa1a, Fblim1, Erg28, Amz1, Stac2, Dhrs7, Tusc3, Spmip2, Aacs, Asah1,
Eeig1, Fdps, Rrm1, Lrrc28, Commd10, Slamf7, Prg4, Micall1, Ca2, Lonrf1, Diaph3, Clec4d, Sybu, Slc51b, Fam228a, Arb2a, Ptafr, Dppa3, Sdcbp, Trim29, Dusp14, Cyrib, Mid1ip1, Ldlr, Lyst,
Myo1f, Psmb10, Arhgef16, Pold3, Nol3, Sec14l1, Stim2, Pfkp, Rnf150, Samhd1, Ets2, Cmtr2, Mpp1, Pdik1l, Slc2a2, Nfe2l2, Rbmx2, Ankrd13b, Ptgfr, Adarb2, Tor1b, Emp1, Ifrd1, Sfrp4, Adam8,
Kctd1, Gtpbp3, Ciart, Coq7, Tmem132a, Ap1ar, Ahi1, Gtf2e2, Srgap2, Rcan1, Kif19a, P2rx5, Lcn2, Pdp1, Arhgap19, Msmo1, Mppe1, Gpat3, Corin, Ap1g2, Bzw2, Tmem176a, Tomm20, Stx7, Ctsb,
Stk10, Dok7, Fam98a, Sh2d4a, Rnd2, Cxcr4, Fnbp1l, Cacul1, Alpk1, Myo5a, Myo1g, Nudt3, Iffo2, Anxa3, Vsir, Mcl1, Smoc2, Ifrd2, Ap1s2, Cep162, Adig, Maoa, Serpina7, Lpar2, Ccbe1,
Pkib, Ifi30, Tlr1, Tmem37, Tes, Ssbp4, ZNF25, Slc13a5, Kif18a, Gramd1c, Nampt, Shd, Adamts1, Nfkbiz, Erfe, Rasa4, Pdzk1, Il18bp, Acaca, Usp18, Rnpep, Pdhb, Npl, Hnrnpab, Nusap1,
Ncam2, Cenpi, Gabrb3, Cotl1, Card10, Rdh11, Slc6a17, Snx16, Eogt, Gda, F13a1, Idh2, Plce1, Fkbp4, Rock2, Syngr1, Nudt17, Esr2, Donson, Mon1b, Efhc2, Sinhcaf, Ubiad1, Lnx1, Acer3,
Dpep2, Frk, Evi2a, Slc25a37, Gltp, Mtr, Plek, Ung, Slc29a3, Nubp1, Mrc2, Otulinl, Sh3yl1, Abcb7, Klf6, Tkt, Tsc22d2, Hmgcll1, Cfap47, Lpl, Mtmr7, Tnfaip8, Phlda2, Inpp5d, Cpne8,
Tyrobp, Pianp, Tacc2, Polr2l, Dmd, Fgfr1, Chi3l1, Mrtfa, Ano7, C1qtnf12, Pcna, Tifa, Mcm6, Ncapg2, Hs6st2, Ankrd9, Zeb2, Ncf1, Efcab5, Bhlhe40, Ldlrad3, Trip11, Arhgap9, C3ar1, Stap2,
Actr2, Hnrnpa3, Kctd12, Scube1, Arhgap25, Sgk3, Fabp5, Skp2, Wnt9a, Pkp1, Ruvbl1, Pak1, ADH1C, Acsl3, Spink1, Pik3r5, Ly6e, Xylb, Ubxn2b, Hexa, Pcp4l1, Rhov, Gopc, Xrcc5, Tmprss15,
Ccr1, Irak3, Cep152, Pcsk9, Iqgap1, Rffl, Gpnmb, Septin8, Trim36, Rgs1, Cnbd2, Tsku, Gask1b, Gbe1, Insig1, Per2, Ints2, Cxcl16, Tnfaip3, Nid1, Gapdhs, Pawr, Dynll1, Kbtbd2, Rpl3,
Fxyd5, Selenon, Spc25, Kif23, Tatdn1, Ywhab, Hcn4, Nhlrc2, Hmgcr, Nes, Anxa7, Znrf3, Smc2, Cd200r1, Rad51b, D130043K22Rik, Erlin1, Pdzrn3, Nmrk1, Clec7a, Atp6v0e, Ampd3, Dusp6, Cers6, Metrnl,
Rfc2, Atp8a1, Tmem65, Kif11, Ctsk, Golt1b, Ncapd2, Ttc3, Nudt5, Ajm1, Aif1, Ier3, Cd207, Enoph1, Rad1, Ms4a7, Cys1, Nabp1, Nln, Exoc8, Sh3bp1, Rarb, Jak3, Prelid2, Clcn6,
Acbd3, Arf4, Ptrhd1, Ppl, Arhgap22, Far1, Dnajc9, Plaur, C5ar1, Hspa4l, Paip1, Kctd7, Tmem120b, Aldoa, Slc5a6, Tspan4, Gls, Rnaseh2b, Cyb561, Gp9, Ttc23, Flot1, Ankrd12, Rheb, Depdc1b,
Apoa4, Gng2, Nmb, Casp2, Hes6, Pld3, Ugp2, Ms4a4a, Atp11a, Per3, Tnfaip8l2, Kdm1b, Hltf, S100a4, Hpf1, Nrg4, Vill, Tead1, Rpia, Usp2, Pbdc1, Steap4, Pigq, Eif4e, Ctns,
Fcer1g, Prss8, Lum, Tfeb, Irak1bp1, Ppp1r12b, Tmem71, Myh7b, Tceal9, Tmtc4, Chchd6, Riok2, Fam3c, Dip2b, Chpf, Hnrnph1, Asprv1, Pip4k2a, Pla2g6, Ovol3, Radx, Zbtb18, C1qb, Grhl3, Fmo3,
Vac14, Pemt, Fabp4, Kmt5a, Gabrg1, Mrpl23, Pmf1, Dok5, Tbx20, Cmpk1, Snx10, Vxn, Lmod3, Ttbk2, Tpd52, Tulp1, Mllt3, Cytip, Slc34a1, Afg2a, Mthfd1l, Nab1, Tmsb10, Cldn23, Slc39a5,
Rap2b, Lss, Lmo7, Mfsd2a, Gcnt2, Brip1, Cdc6, Heg1, Mrps28, Slc7a7, Tifab, Slc18a1, Tmx3, Hpgds, Adsl, Pip4p2, Trem1, Tnfrsf12a, Rnf186, Tmprss2, Efhd2, Ggta1, Slc16a7, Tgm1, Cd53,
Bmp8b, Plk3, Sgcb, Smoc1, Wwtr1, Rgs19, Tpd52l2, Spire1, Slc6a8, Endod1, Golga1, Smc4, Cfap44, Poglut3, Setd7, Orm1, Dclre1a, Tubb6, Tpm4, Ctss, Coq10b, Sgsm1, Cd63, Fam76a, Anxa1,
Frmd4b, Ddhd1, Nudt19, Cd68, Spty2d1, Rpl5, Tmem165, Pea15a, Dcbld2, Tmem184b, Map7d1, Enc1, Syne4, Slc13a1, Pck2, Zfp28, Dph3, Gabbr2, Slc20a1, Zmat3, Ccne1, Nuf2, Lrrc75a, Cep76, Ywhah,
Hycc1, Hacd2, Hk3, Spata17, Abcc5, Mis18bp1, Tmem273, Sorl1, Csnk1e, Haus7, Lmnb2, Lgr5, Marchf9, Mpg, Srebf2, Thrsp, Vopp1, Pou6f1, Tbc1d2, Mfsd12, Tigar, Pklr, Efemp2, Nup35, Epb41l1,
Acvr1, Idh1, Sir2l1, Hexb, Ostm1, Bag3, Rer1, Nt5dc2, Col12a1, Slc38a1, Fbxl14, Mgst3, Slc13a3, Idh3a, Chd1l, Cd2ap, Tyms, Col25a1, Ccnd1, Osgin2, Ildr2, Gpx6, Olfm3, Plekha8, Osbpl8,
Ticrr, Mat2a, Ckap4, Sigirr, Six6, Morc4, Pgap6, Btbd10, Cmss1, Slc25a5, Slc26a1, Pclo, Sgo1, Mtrr, Tle3, Arl1, Apcs, Neil3, Cd300lf, Sec61g, Abhd17b, Taldo1, Trappc14, Gas2l3, Mpc1,
Wdr44, Pdcd10, Nme4, Exoc6, Klc4, Eef1akmt3, Srm, Fuca2, Calm3, Ppm1h, Rere, Cln6, Aig1, Tfdp1, Itgax, Taf1c, Macir, Cyp51, Lacc1, Pgm1, Il21r, Anks4b, Cdc42se1, Lsm2, Plekha1,
Trak2, Tmem176b, Palmd, Dipk2a, Snx5, Cd84, Tuba1b, Ppp1r9b, Fasn, Lsr, Cdh18, Cyba, Nagk, Rragd, Top2a, Stk38l, Tmem253, Dok2, Eif4e3, Gjd4, Ubap2, Tmem97, Sh3pxd2b, Shc2, Cybc1,
Ndel1, Gca, Lamtor3, Macf1, Rabl6, Septin3, Hat1, G6pdx, Eif5a2, Adm2, Dusp8, Idi1, Uap1l1, Mmp12, Mme, Obi1, Map4, Lratd2, Ddit3, C1qa, Rfx1, Tlnrd1, Rpp30, Zbtb40, Snrpa1, Baz1b,
Tpcn2, Itgam, Abracl, Zbtb14, Uba6, Trem2, Scrn1, Cobl, Cygb, Tmsb4x, Max, Evl, Soat1, Morf4l2, Wee1, Prss57, Cd36, Irak4, Mea1, Clec5a, Laptm5, Rorc, Kpna4, Exog, Heatr9,
Heatr1, Pgs1, Fbxl15, Lgals3, Bex2, Gdf3, Bard1, Pus7, Tnfsf12, Ptgfrn, Naf1, Alpl, Aurkb, Mars2, Nipa1, Stard4, Vcam1, Stmnd1, Abcc9, Chmp4c, Slc10a2, Gdf15, Cyp26a1, Ifngr1, Xdh,
Anxa4, Rpgr, Plscr2, Abitram, Sacs, Elovl6, Trpv2, Tmem190, Il7r, Lrrc34, Dip2a, Hpdl, Marcks, Tarbp1, Ddx25, Itgb2, Mex3b, Nucleolin, Tgfbi, Ercc6, Galk2, Dlat, Slc46a3, Pkm, Arl9,
Cdca7l, Fmn1, Igf2bp2, Mki67, Cep55, Hjurp, Fbxo48, Kbtbd8, Slc39a10, Sh3bgrl3, Hmox1, Dhcr24, Dync2h1, Ddo, Agl, Anxa5, Armcx3, Capg, Flna, Pitpna, Snx3, Lxn, Sqle, Dclk1, Tpgs2,
Cd244a, Uhrf1, Ndufaf4, H3c13, Tiparp, Piwil2, Slc45a2, Kif1a, Jun, Trim8, Avpi1, Fam47e, Ccna2, Sdk2, Mlst8, Nadk, Zfp536, B3gnt7, Cc2d2b, Slc66a3, Ptgs2, Atf3, Pdxp, Shld1, Ly9,
Ablim1, Stk39, Card19, Dhrs13, Csrp1

Study: GSE165174, GSE165175
